Organism: Homo sapiens
Source: Enrichr library LINCS L1000 Chem Pert
Set type: genes differentially expressed after treatment with a drug or compound
Resource: https://clue.io/

Up-regulated or higher (73):
- ACACA (acetyl-CoA carboxylase alpha)
- ADGRE5 (adhesion G protein-coupled receptor E5)
- ADH5 (alcohol dehydrogenase 5 (class III), chi polypeptide)
- AFM (afamin)
- AK2 (adenylate kinase 2)
- AKAP13 (A-kinase anchoring protein 13)
- AKR1C2 (aldo-keto reductase family 1 member C2)
- ALG8 (ALG8 alpha-1,3-glucosyltransferase)
- AMACR (alpha-methylacyl-CoA racemase)
- ANKRD17 (ankyrin repeat domain 17)
- ASAP3 (ArfGAP with SH3 domain, ankyrin repeat and PH domain 3)
- ASIC3 (acid sensing ion channel subunit 3)
- ATG13 (autophagy related 13)
- ATP2B1 (ATPase plasma membrane Ca2+ transporting 1)
- ATP6V0E1 (ATPase H+ transporting V0 subunit e1)
- BHLHE40 (basic helix-loop-helix family member e40)
- BLCAP (BLCAP apoptosis inducing factor)
- BLNK (B cell linker)
- BLOC1S1 (biogenesis of lysosomal organelles complex 1 subunit 1)
- BOP1 (BOP1 ribosomal biogenesis factor)
- CA14 (carbonic anhydrase 14)
- CALM1 (calmodulin 1)
- CCL17 (C-C motif chemokine ligand 17)
- CDC14A (cell division cycle 14A)
- CDC14B (cell division cycle 14B)
- CFH (complement factor H)
- CNOT6 (CCR4-NOT transcription complex subunit 6)
- CPSF7 (cleavage and polyadenylation specific factor 7)
- CRIPT (CXXC repeat containing interactor of PDZ3 domain)
- CRYZ (crystallin zeta)
- CTTN (cortactin)
- DDX17 (DEAD-box helicase 17)
- DHTKD1 (dehydrogenase E1 and transketolase domain containing 1)
- DNAJC6 (DnaJ heat shock protein family (Hsp40) member C6)
- DNTTIP2 (deoxynucleotidyltransferase terminal interacting protein 2)
- DPM2 (dolichyl-phosphate mannosyltransferase subunit 2, regulatory)
- DPT (dermatopontin)
- DYRK1B (dual specificity tyrosine phosphorylation regulated kinase 1B)
- EAF2 (ELL associated factor 2)
- EDA (ectodysplasin A)
- EHMT1 (euchromatic histone lysine methyltransferase 1)
- EIF4B (eukaryotic translation initiation factor 4B)
- ERLIN1 (ER lipid raft associated 1)
- FOXC2 (forkhead box C2)
- FRMPD1 (FERM and PDZ domain containing 1)
- GAR1 (GAR1 ribonucleoprotein)
- GARRE1 (granule associated Rac and RHOG effector 1)
- GNAI3 (G protein subunit alpha i3)
- GOLGA1 (golgin A1)
- GPR65 (G protein-coupled receptor 65)
- GREM2 (gremlin 2, DAN family BMP antagonist)
- GRM4 (glutamate metabotropic receptor 4)
- GUCY1B1 (guanylate cyclase 1 soluble subunit beta 1)
- GYS1 (glycogen synthase 1)
- HIP1R (huntingtin interacting protein 1 related)
- IREB2 (iron responsive element binding protein 2)
- ITGA7 (integrin subunit alpha 7)
- LSM14A (LSM14A mRNA processing body assembly factor)
- NCK2 (NCK adaptor protein 2)
- NVL (nuclear VCP like)
- PECR (peroxisomal trans-2-enoyl-CoA reductase)
- PPP1R17 (protein phosphatase 1 regulatory subunit 17)
- PROS1 (protein S)
- PRY (PTPN13 like Y-linked)
- RAD50 (RAD50 double strand break repair protein)
- SASH3 (SAM and SH3 domain containing 3)
- SMNDC1 (survival motor neuron domain containing 1)
- SNCA (synuclein alpha)
- STK10 (serine/threonine kinase 10)
- TCERG1 (transcription elongation regulator 1)
- TRIM13 (tripartite motif containing 13)
- ZNF787 (zinc finger protein 787)
- ZNHIT3 (zinc finger HIT-type containing 3)

Down-regulated or lower (40):
ALDH6A1, ALDH9A1, ANKRA2, APOA1, ASGR1, ATP6V0A1, ATP8B2, BAMBI, BTD, CAT, CPNE3, CPNE6, DYNLL1, FLJ11292, FOXG1, GTF2E2, HFE, KCNJ12, KDM4A, KEAP1, KLC2, KLK8, LLPH, MPP3, NPR2,
PARD3, PHKB, PKIG, PPID, QTRT2, RAB3GAP1, RNMT, SPATA6, ST3GAL5, SYTL2, TCF21, TIMM17B, TRAF5, TUBB6, ZMIZ1

Set: CPC014 MCF7 24H-s1035-10.0
